Organism: Homo sapiens
Source: Harmonizome dataset CM4AI KOLF21J CRISPRi Gene Perturbation Atlas
Set type: gene perturbation
Association: gene-gene perturbation associations by differential expression of gene A following perturbation of gene B
Measurement: gene expression by RNA-seq

Increased expression (199):
UPK3A, GPR151, RIMBP2, CCNB3, APLN, SH2D7, OR2AG1, LMO1, OLIG1, SLC35G6, PCDHB8, SPINK4, PDE6C, MYO7A, FGD2, CHRNG, SERPINA11, SERPINA12, IGFL2, SPINK1, LILRB4, SCNN1G, RTP3, PRDM1, ARSH,
NR2F1, NLRP7, KIF19, ZNF648, LANCL3, SPX, BMP3, CAPS, CA6, TRPV3, BSX, SOWAHB, OC90, NAA11, IL2RA, MPO, IL37, LOC112267897, LY6H, IMPG2, KL, OPN4, IL1R2, C7, S100B,
SLC12A3, MYL10, DOK7, FRG2C, EXOC1L, LOC124902436, CATSPERZ, PLAAT4, SMIM41, HAO2, PNLIPRP2, CXCL13, FAM186A, PDE1A, PRB3, KRABD1, FPR3, SLC22A16, PDILT, MS4A6E, PIGZ, SIX6, GGT5, CCDC18, PTGDR2,
POLR2J, SLC22A25, IDO2, CD79A, C3orf80, ZSWIM2, DAO, TRIM63, PLEKHG7, CTAGE4, ALDH3B2, CYS1, IRGM, C2CD4A, SERPINA2, VWA3B, THBD, RELN, ALDH3B1, KCNF1, OPRK1, PRPH, NLRC3, OR9A4, CXCR2,
KLHL41, ZNF624, POLR3K, GLRB, NT5DC4, SERPINB3, KCNA5, PLA2G5, C1orf185, TTC24, SMPD1, PHACTR3, ART1, DAGLA, GLIPR2, HTR1B, NTN3, LYZ, INCA1, MYH7B, LGALS12, SLC25A34, TSPAN19, RGS11, OR3A1,
PATE2, MAEL, FEZF2, MAGEB17, PRRX1, RPL35A, C5AR1, ACSM5, TRPM5, PIK3R6, DNAJB13, TEX35, TMEM215, PRKACG, GRAPL, TGM5, LRRC4C, FBXO39, ACSM4, EML3, KLK5, STAB2, VPS13C, MSR1, ICA1,
IRF2BPL, PCDHGB3, NMBR, RPL32, STK36, MTG1, SNAPC1, CDKL2, HSPB8, SCGN, ZNF397, OSBP2, P2RY1, INTS9, KCNMB1, APBB1IP, FRMPD2, LSM7, ZNF154, OTUD4, BTG1, SYTL1, PPP1R16B, ZNF630, INPP5D,
RAB1A, LARP4, DDB2, HSPA4L, NET1, OTOA, PCYOX1L, ENOX2, NSRP1, CHMP3, MAPKAPK2, SH3PXD2B, KIAA0586, ZNF124, PHETA2, SLC25A43, TEX10, LTAP1, SDHA, AIP, PRSS12, FNDC3A, PIM2, CFAP410

Decreased expression (102):
P2RY12 EML5 DXO PAQR6 LTBP2 TDP1 TNFRSF1B SEC14L4 KCNH6 CPM CIMAP2 IL6ST-DT MYORG AGBL1 TECTA NTF3 RHBDL2 DENND6B CITED2 LRRC1 STAU1 CDH15 TRMT2B TNFSF13 CORO1C
ZNF804A RNASE1 TTLL2 DRICH1 LORICRIN CFAP65 PHF24 ELFN2 WDR64 PAPOLB IRF8 PCDHB10 TOMM20L SOX15 VWC2L IFI35 MB TBPL2 SIAH3 AOC3 NUPR1 ENTPD3 HLA-DMB RNF220 ZNF831
TNMD LY6G5C KCNH3 GPR68 DRC8 SHROOM4 FSD2 BTN1A1 RABL6 ATL3 TM2D2 NFRKB BIRC5 MRE11 SUGP1 SPARCL1 SF3B1 CIAO2A LRRC40 PDE1C IFI27 EPHX4 CATSPERT SLC1A4 ANKRD24
ZBED4 DLD FRAT2 TCP11L2 HMCN2 KCNQ3 CNBP PBDC1 DNMT3B ZNF91 FNDC5 ACTA2 CILP2 PIK3CA TRPC3 REDIC1 CDC42EP2 FNTA OPN3 CTTNBP2 METTL8 RGS5 PHF21A CYP4V2 HSP90B1
OSBPL3 RNF168

Gene set: ORC3
origin recognition complex, subunit 3. The origin recognition complex (ORC) is a highly conserved six subunits protein complex essential for the initiation of the DNA replication in eukaryotic cells. Studies in yeast demonstrated that ORC binds specifically to origins of replication and serves as a platform for the assembly of additional initiation factors such as Cdc6 and Mcm proteins. The protein encoded by this gene is a subunit of the ORC complex. Studies of a similar gene in Drosophila suggested a possible role of this protein in neuronal proliferation and olfactory memory. Alternatively spliced transcript variants encoding distinct isoforms have been reported for this gene. [provided by RefSeq, Jul 2008] (NCBI Entrez Gene Database, 23595)
